FOXP1 (DataSet_03_099)
Homo sapiens, KnockTF

Method: differential expression after knockdown or knockout of a transcription factor or cofactor; direction is not given

Most changed genes, in the source's order (500):
NELL2 FGF13 CLIC3 AGR3 NFKBIZ ASCL1 IFI6 CXCR4 SCIN ABCA12 DOK5 H4C8 OPHN1 TFF3 AKR1C3 HMCN1 DNAJC17 SYBU BST2 C6orf141 KLK11 SCUBE2 GABBR2 KCNE4 FAAH2
NEBL CALB2 KRT23 PCDH8 DHX58 UGDH LHX1 APOD COL3A1 ELAPOR1 TOX2 ANKRA2 IGF1R IFI27 LRP8 HPDL TCF15 GCNA H2BC17 IFI44L H1-2 TMC1 PSMB8 ABCA6 H4C5
PSENEN BLNK EMILIN3 CHIC2 TGFBI MAP3K12 DSCR8 CALCR RRAGB H2AC8 ELOVL2 NDRG4 MEFV SECTM1 NR1D2 NPY1R TRIM16 SULF1 TP53INP2 ALPP MARCKS IFI44 IRX4 ITPRIPL1 CAV1
ZNF628 BIK NUMB H2AC6 TUBB2A ARHGEF6 BHMT GRB7 VSIG10L LINC02901 NKAIN1 VAMP5 CALM1 XK ZYX RAVER1 GPR65 P2RY4 C8G FHL1 CYP4F12 DUSP4 CCDC142 ST3GAL5 SYNGR4
GNE GPR171 P2RY6 SERPINI1 RRS1 HCP5 L1CAM CDR2L TMEM45A TLE2 STT3A CELP COL4A6 ZBTB6 LINC01551 GDAP1 TNFSF9 PAQR6 LAD1 RPA4 CASKIN2 PKIA ADAMTS1 TRIM21 ANP32E
GCA MGC16275 NR4A2 FLNA GIMAP2 CDC23 FRMD3 PLEC YPEL3 ADHFE1 CPSF1 ADAM2 S100A2 SLC4A3 SGMS1 CYP11B2 PCP4 DNM1 SCD5 ZNF385A SEMA3C FSTL3 COL4A5 KIF26A GMPR
SAMD9 CST1 NPPB FAIM PLEKHH1 H3C6 MALT1 PKDCC BRPF1 OVGP1 HGC6.3 SNRNP40 SASH1 PTGES CACNA1F TLR2 TRMT6 ANKRD13B ENPP5 PRKCD FOXA3 FGFBP3 TNFRSF13C ZBTB12 H3C2
MAP7D1 CA2 SYNGR3 GPAT2 CLDN17 DLEU2L POLR1G EGR3 UBE2E2 SLIRP-OT1 ALDH2 RBM4 MUCL1 ZNF776 FLRT3 CPE HECTD3 RPP25 TMEM150C ZNF616 LAMP3 AMD1 CRISPLD1 DRD1 PRPS2
HACE1 ALOX12B CFAP57 GSTM5 FAT1 ELP2 FERMT3 TRIM4 DNAJB8 H4C4 CPLX1 GPRASP3 LYSMD2 RBL2 MYL2 CHRM4 ATXN8OS ZNF155 PSMG1 H2BC11 HRH2 ACSL1 MANEAL HK2 STRN4
MYLIP PACSIN3 FSIP1 RIT1 CARM1 NANP XRCC2 GDF5 PLS1 LECT2 FSCN1 MAP4K3 AMBN SOX2 FBXW4P1 TTC7B KRT35 EMX1 PAQR5 FAM114A2 CLEC3A CACNA2D2 CS DONSON CNOT12
LINGO1 DPY19L2P2 FLJ25758 MZT2B EGLN2 CRYAB VSTM2L ATOH1 MICALL1 UBQLN3 LRRTM2 CAB39L CYP1A1 LRFN2 DAG1 SPDYA FIRRM ERBB2 PPRC1 S100A4 PSAPL1 FHL2 BACE2 MTA2 ADAT2
KRT33A MOGAT1 PLEKHA7 PGBD5 PGK2 ZNF607 WNT2B F2RL3 MAP3K21 SYT17 BLMH MRNIP B4GALT5 PRPF8 ZNF595 SLC20A2 GLTPD2 SLC16A9 TUBB6 TUBGCP4 PNRC2 GOLGA7B STK3 TFF1 IRF9
PRPSAP1 MYBPC3 LDHAL6A ALX1 ANXA3 ADAMTS4 PDYN LIAS DHRS1 LHPP EPHA6 SLC38A12 SIDT1 AGR2 FKTN FRMPD1 CYP2W1 ZNF205 RBM41 NUS1 TCP10L3 NBEA SLC16A6 GCLM ADGRG4
PDE1B TRPM4 SLC26A6 SNPH KRTAP9-4 CDKAL1 VANGL2 ADISSP PRKAG3 ATXN2 FABP2 MT3 AXIN1 HOXA10 OSR2 FKBP1B ERAP1 PKDREJ MCM3 RNASE3 DSN1 TPRG1 PRTN3 RAI14 ASIP
CDC6 FN3K HSBP1L1 SLC12A2 MYO1H MX1 C10orf95 OSGEPL1 ZNF782 CCDC86 HIBADH SH2D4A AOX1 SMAGP MLLT11 SPANXB1 PIGV ADGRL1 TEX44 RIN1 FUT1 ADAMTSL2 LOC100133315 TPRA1 TEKT1
FCGR3B GDAP1L1 CNGA4 TGIF2 SELL CPPED1 ELAPOR2 FAM3B AEN GPAT3 HAPLN1 CNR2 GNMT NUDT11 TTR STARD3NL ZNF35 CERK LRRC10B TNFRSF1A CDC42EP1 IFFO2 MACC1 FAM184B SERPING1
HEPACAM2 P3H4 ANKRD33 CCNO SPATA2 HLA-J P2RX5 IL12A TOMM40 FOXP1 UNC5CL RAB30 DENND2B SETD1A ALDH6A1 SLC68A1 HOMER1 PMP22 SLC5A4 TKT G6PC2 MYH9 ORC1 RBMS1 SLC6A18
PRPH HOXA4 ARRDC2 ZNF646 NEK3 MMEL1 TRIM23 MX2 SPINT3 CACNB4 NCAN SNTN CFAP100 AUH SLFN11 RCOR2 GABRQ OR1D5 PWWP2B IQCC H2BC4 ZNF683 CCDC71 CYB5D2 CCDC134
FRMD1 PRSS16 LENG8 VAV3 RAMP3 CSTL1 ERC2 CD55 PCDHB3 CRYBB2 SLC16A8 EPHA4 KCNJ8 CTBS PRM3 B3GNT8 ARPC4 KLK1 BSG CCK GPD2 GYS1 PLAC1 CHI3L2 CYP4F11
AKR7A2 HOXD4 ATP1B1 LYAR PNCK CRELD1 GPR4 PIK3R2 CDK2AP1 CEACAM5 KRT6A PRM2 S100A1 FXYD7 SLC1A1 MLEC MAT2A ID2 APOE ZNF43 QRICH2 FBXO15 MAMSTR CNTD1 NUBPL
